Gene set: Mock scrambled comparing irf knockdown, PMC5768180 (Table1)
Species: Homo sapiens
Database: Enrichr library Table Mining of CRISPR Studies
Study: PMC5768180
Set type: hits from tables of published CRISPR screens

Genes (18):
ADAMTS7, CD109, CD72, CHI3L1, CORO2B, CPNE5, FCRL4, JAML, LMNA, LTB, MKI67, NIBAN3, PPP1R15A, SLC3A2, SQSTM1, TCL6, TRIB2, UPP1
